# CRCGN011_HEPG2_24H:F09

Organism: Homo sapiens
Source: Harmonizome dataset Carcinogenome Chemical Perturbation Carcinogenicity Signatures
Set type: small molecule perturbation
Association: gene-small molecule perturbation associations by differential expression of gene following small molecule perturbation
Measurement: gene expression by L1000 assay

DMSO perturbation at 24 h in HEPG2 (Carcinogenome)

Increased expression (76):
- LCN2 (lipocalin 2)
- P4HTM (prolyl 4-hydroxylase, transmembrane)
- CBR3 (carbonyl reductase 3)
- HERC6 (HECT and RLD domain containing E3 ubiquitin protein ligase family member 6)
- AMDHD2 (amidohydrolase domain containing 2)
- PHKG2 (phosphorylase kinase catalytic subunit gamma 2)
- CSK (C-terminal Src kinase)
- UBQLN2 (ubiquilin 2)
- E2F2 (E2F transcription factor 2)
- EPN2 (epsin 2)
- GPER1 (G protein-coupled estrogen receptor 1)
- NMU (neuromedin U)
- STK10 (serine/threonine kinase 10)
- SSBP2 (single stranded DNA binding protein 2)
- RRS1 (regulator of ribosome synthesis 1)
- NFATC4 (nuclear factor of activated T cells 4)
- GPATCH8 (G-patch domain containing 8)
- IL24 (interleukin 24)
- LIME1 (Lck interacting transmembrane adaptor 1)
- CHN1 (chimerin 1)
- SLC27A3 (solute carrier family 27 member 3)
- DMTF1 (cyclin D binding myb like transcription factor 1)
- PMM2 (phosphomannomutase 2)
- PRKCH (protein kinase C eta)
- COL11A1 (collagen type XI alpha 1 chain)
- ZBTB7C (zinc finger and BTB domain containing 7C)
- RNF167 (ring finger protein 167)
- INHA (inhibin subunit alpha)
- KLK13 (kallikrein related peptidase 13)
- S1PR4 (sphingosine-1-phosphate receptor 4)
- FOXN1 (forkhead box N1)
- PHKA1 (phosphorylase kinase regulatory subunit alpha 1)
- CSN1S1 (casein alpha s1)
- RIGI (RNA sensor RIG-I)
- RLBP1 (retinaldehyde binding protein 1)
- ZFR2 (zinc finger RNA binding protein 2)
- HLA-DRA (major histocompatibility complex, class II, DR alpha)
- KLK8 (kallikrein related peptidase 8)
- LSP1 (lymphocyte specific protein 1)
- APEH (acylaminoacyl-peptide hydrolase)
- BICDL1 (BICD family like cargo adaptor 1)
- IQSEC1 (IQ motif and Sec7 domain ArfGEF 1)
- IFIT1 (interferon induced protein with tetratricopeptide repeats 1)
- GIPR (gastric inhibitory polypeptide receptor)
- SCRT1 (scratch family transcriptional repressor 1)
- TBXA2R (thromboxane A2 receptor)
- PMP22 (peripheral myelin protein 22)
- KRT32 (keratin 32)
- CD200R1 (CD200 receptor 1)
- B3GNT4 (UDP-GlcNAc:betaGal beta-1,3-N-acetylglucosaminyltransferase 4)
- ALOX15 (arachidonate 15-lipoxygenase)
- CASP10 (caspase 10)
- IRF7 (interferon regulatory factor 7)
- USP18 (ubiquitin specific peptidase 18)
- VN1R1 (vomeronasal 1 receptor 1)
- THNSL2 (threonine synthase like 2)
- MCHR1 (melanin concentrating hormone receptor 1)
- SLC22A14 (solute carrier family 22 member 14)
- WNT4 (Wnt family member 4)
- SPON2 (spondin 2)
- CPE (carboxypeptidase E)
- PPP6R1 (protein phosphatase 6 regulatory subunit 1)
- DRG2 (developmentally regulated GTP binding protein 2)
- ZBP1 (Z-DNA binding protein 1)
- SF3B4 (splicing factor 3b subunit 4)
- CRYBA2 (crystallin beta A2)
- CUZD1 (CUB and zona pellucida like domains 1)
- ADAM20 (ADAM metallopeptidase domain 20)
- PDE7B (phosphodiesterase 7B)
- OAS2 (2'-5'-oligoadenylate synthetase 2)
- RNF40 (ring finger protein 40)
- WNT7A (Wnt family member 7A)
- CAND2 (cullin associated and neddylation dissociated 2 (putative))
- ZNF202 (zinc finger protein 202)
- SYT5 (synaptotagmin 5)
- IGHMBP2 (immunoglobulin mu DNA binding protein 2)

Decreased expression (15):
C2CD5 TARBP1 IARS2 EIF5 TLCD3A PTPRK FBXO7 SENP6 GNA11 TCEAL4 HEATR1 PRPF4 ELP3 ARL4A HLA-DMA
